# GSE195568 2 V 4 PALBOCICLIB HUMAN

Organism: Homo sapiens
Source: Enrichr library RummaGEO DrugPerturbations 2025
Set type: genes differentially expressed after treatment with a drug or compound
Resource: https://rummageo.com/

Up-regulated or higher (660):
PCYT2 CCND2 FOSL1 DGKG TXNRD1 IKBKE LGALS3BP BCAR3 TNIP1 DUSP3 RNF213 DNAJC25 BID MGAM2 CYP4V2 ATP6V0E1 PLCD3 PWWP2B SLC25A21 TM7SF3 JAK1 UBE2H GPC1 VCF1 FMNL2
AFF4 VPS13C TRIM25 MRPS35 LOC112694756 C11orf68 FLYWCH1 ANKRD11 ASAP2 STAT6 PRDM8 RELB RETREG2 TRIM47 ITGA3 CHPF CALCRL GLUL SLC2A9 TGFBR2 NRP2 APP DSG2 ADGRE5 FAM167A
TMEM129 TNFRSF6B DUSP6 CRYM F8A2 SH3TC1 NHSL1 MMP1 PLAGL1 SLFN13 ANK2 SLC75A1 NPC1 AP1S3 NPEPL1 SLC25A22 IL4I1 ECPAS CSF2RB FTCDNL1 BECN1 RAB34 ATP10D EPB41L3 IDH1
RFFL TGFA SLC12A7 RBKS ARHGAP27 CLDN14 SEMA3E EIF3C LDHB LRRC41 BAIAP2 ARHGAP22 RAC2 NKX2-8 GPR137B PGM1 RGL3 PPIF RETSAT ZMAT1 LRP1B PKM PRKAR1B BICD1 FRYL
TRIM66 WWC1 MT2A DLL1 GBE1 MGLL EDEM1 TBC1D14 GPRASP1 CHST2 HEXIM1 DCAKD SH2B3 MAN1A1 MAP3K14 ARSD IPO13 CAV1 SH3PXD2B PCDH10 NFE2L3 SLC25A39 PML MACF1 NAV1
TOX4 JHY FTH1 LPCAT1 NCR3LG1 ABTB2 CCND1 LARGE1 DUSP5 PPP3R2 UPK1B VEPH1 SLC35F6 TNFAIP6 SP100 SCN9A RSPO3 AMPD2 PIGG SLC3A2 FSCN1 PSD4 ZDHHC1 GPRC5B SRPX
RECQL IGFBP3 PAPPA2 IGFBP2 TMEM178B GDF15 FOSL2 FAM110C HMGA2 SDCBP SLC15A4 PPFIBP1 UGDH FBN1 RAB11FIP5 TFEC STK40 TSPO CLCN1 QSOX1 ADAM15 CARD11 SLC11A2 S100A11 BLACAT1
TNFSF10 KLHL42 SEPTIN9 GLS2 ETNK1 MMAA CTSD DNER LRPPRC LOXL2 LETM1 ARL14EPL CNOT11 PIP4P2 MAP1B HPCAL1 KIAA0930 MRPS30 BCAR1 THEM5 TOM1 APOL2 MCCC2 VAT1 SPTBN1
TNIP2 IRAK2 FBLN7 MUC3B MAF ARHGEF2 ABCC4 CYRIA PHGDH ERGIC2 VARS1 ARRDC4 CRYL1 FGF5 ITGB5 SRXN1 CAV2 ERCC5 GAK CADPS2 NCOA4 GRB14 BIVM-ERCC5 CLIP4 LONRF2
HSD17B12 CRYZL2P-SEC16B NUDT12 SLC9C2 CMIP TNFRSF14 SPATA20 SFXN3 RANBP2 ASTN1 SQOR F8A3 SUPT6H ZNF486 PYROXD1 NPEPPS SATB2 KLHL21 STX3 CDYL2 KRT19 HSD3B7 OCIAD2 RBP5 WT1
ABI3 CAPN2 WIPI2 CPPED1 HEBP1 RGPD2 DIAPH2 STX18 SLC39A11 EGFR CRMP1 STEAP2 GALNT3 PLB1 PPP2R2C CDC50A RNF135 MYOF RTL8B SRGAP1 ALCAM CMYA5 HSD17B14 VPS53 DESI2
SKAP1 EVA1A SNX29 IGF2BP3 APOL1 SOD2 EEIG1 TRIOBP ITGAX PTPRJ IL32 CXXC1 GREB1 DGKQ HRK CTTN NIFK SLC41A2 NOMO2 TMEM163 COBLL1 SORCS2 ADM2 GPR150 STEAP3
FGFR1 CRYBG3 IRAK1 C1RL CXCL8 TMEM87B CCN3 TALDO1 PCNX2 GPR107 MVP C2CD4D RHBDF2 FBXL17 KCNMA1 FIGN TSKU UBC KLF13 CILP2 IDUA CTSL SLFN5 NUDT10 MID2
BACE2 PLXDC2 RIPK2 KIAA1217 STK10 FAM174B P2RY2 DCLK1 MAFF TMEM127 KCNQ3 STC2 SLC22A15 TIMP4 LMO3 C3 ZNF626 G6PC3 SLCO3A1 DOCK4 ARHGEF28 RGS3 HECW2 ZXDB GCNT4
MANBA SEMA4B GPX3 NNT CCDC51 ACVR1C HIVEP2 CLTC NFKB2 TPBG PTPN14 APOL4 CYFIP1 SORCS1 PRRG4 NIBAN2 SOD3 SLC20A1 ZDHHC9 RBM47 PARVB NLGN1 S100A6 MACIR FABP5
ATP11C ARAP1 MRC2 SH3TC2 BLTP2 CCDC91 MLLT3 RXFP3 LRPAP1 TXNIP STYK1 SLC9A2 PDXK SH3BGRL GOLGB1 ZNF844 ARHGAP1 KCNT2 RIMBP2 ABCC1 MRPL10 MLKL PLK3 CDC27 CTBP1
MYRFL SYT1 OGFRL1 TG CELF2 CASP8 IL17D UBASH3B RUSC2 PLAU LY96 PIK3R1 NDRG1 CLDN1 GALP TRPC7 GSDME SSH2 GNPTAB ACTRT3 BIRC3 SESTD1 CCNA1 NEK6 TMEM47
PERP PRR13 RAPGEF1 RAB5C PCDHGB1 FMN1 NIBAN1 PLK2 NLN ACLY TBC1D22A DCBLD2 CCDC179 MGAT4A ABCA1 HS3ST1 LRRC15 GRPEL1 CRACDL EIF3D OSBPL6 AK4 WDR43 MICALL1 CHST11
RRAD CXCL3 BTBD10 TM4SF19 FAM20C GCN1 SLC38A1 VEGFA EVC BABAM2 MEF2C TTLL12 NRG1 ZDHHC11 HSPB8 C8orf88 PARP8 DNAH5 DDIT3 SATB1 THY1 RTN4 THBS3 PCDH1 NMRK1
COL22A1 HRNR HOOK2 ERAP1 DPP4 ANKRD10 BHLHE41 GRID1 ZNF93 ADD1 SPON1 ACOT1 EFNA5 SLC7A5 NPAS2 CHIC1 KRT15 ITPR3 SLC35F5 TK2 CYB5D2 OPTN CYP2J2 GOSR2 LNPEP
ZFP3 DUSP2 MOCOS GLRX MRC1 DHCR24 MALL RAD50 CD44 ARSG BTC TCHH ST8SIA2 CMAS TAC4 IL17RA MYH15 ZBTB20 SP140L TOR4A PNPO WDFY1 UGCG TMPRSS7 AREG
GYPC CHST15 LRRFIP1 SLC2A6 CA12 SMARCA2 DRAM1 PRKCA ZC3H12C MAEA ATOSB SYNE1 EPB41L4A UGT1A8 UST SEMA3C APLN CORO7-PAM16 LPIN1 SLTM DPP7 NEURL3 ST3GAL6 VIM NOTCH2
ST13 DYNLT4 JUN WBP2 ABTB3 NOG NAP1L2 GIT1 SQSTM1 GALNT12 ACVR1 NR1D1 AHNAK2 RNF149 NOP14 FCRLB PLA1A INTS13 SIPA1L3 SFTPA2 PTGS2 ASTL AP2B1 NCAM1 PHLDA1
DUSP12 PLEKHM1 SELPLG OSBPL3 PCYT1A PNMA2 RRP12 BAIAP2L2 MCTP1 EBF3 MBLAC2 TENM4 LAMP2 GLRX3 TMEM200C SERPINE2 TBC1D2 ADAM23 CPEB1 MDFIC MGAT5 TMCC3 KLHL36 NADSYN1 CHSY3
NBR1 FYB1 AMPD3 PLAAT3 PABPC4 WIPI1 CARS2 TMEM117 GALNT18 SLC45A2 EDA2R NPFFR2 PXDN MYO6 LRRCC1 ADM ASS1 PHEX AFF1 MYC ZNF516 RDM1 C22orf23 ROBO1 CFLAR
EIF5B DNAJC10 CXCL1 PLEKHB2 REEP5 HDAC9 VSTM4 SPRING1 DPYS ANGPTL2 FAM171B GNPTG GJA3 RASSF8 RIN1 SLC7A11 ITGA2 GALNT15 PFKFB2 BMPR1B TACR1 ACSL4 TRIM2 AQP11 LMNA
SHOX2 PTGR1 STK26 DOK5 CSF2 AHNAK ZFP36L1 EPHA2 L3MBTL4 SAA2

Down-regulated or lower (607):
GJD2 ZNF512B MELK RAB15 KIF15 H2AC20 RBL1 BLM GPR37 FANCI SEPTIN4 HTR1B KCNJ4 PDE8B HS3ST5 SFMBT1 DPYSL4 ACBD7 SLC1A7 KCNH3 CCDC184 OLFM2 CLDN5 HENMT1 CHAF1A
PRKCB TRIM7 FANCM NYAP2 HOXD10 RASIP1 FAM13C ADRA1D GPR137C ACTG2 OLFML1 CCHCR1 LRRTM4 GPRIN3 SGSM1 SIRT4 MYBL2 CDKN2A ZBTB46 PADI2 COL14A1 RPS3A BEX2 IFT56 NAALADL2
B9D1 ARRB2 CYP27C1 RIOK1 TTC5 NCOR1 RNF141 SHD ASRGL1 ADGRL3 ACTC1 GPC2 FANCG BRME1 TMEM52 PLEKHG2 LHX9 WNK3 WWC2 TMC4 BARX1 HOXA4 HR SEMA6C PDE4B
DCN CBLN2 SCNN1D NOVA2 GINS1 SH2D3C KMT5C FLT3LG ATP5MF HOXA9 LRIG1 AWAT2 EBF1 RNASE3 ITGA11 TAS2R1 ZBTB18 TMEM190 L2HGDH TET2 PIWIL2 ZYG11A TM6SF2 COCH RASA4B
BRINP3 MED12L COL3A1 PCNA PIANP KIF24 LUM TOP3A FZD9 KCNJ10 ELF2 MXD3 PCDHGA11 DRC3 EMID1 CCDC77 PPM1E GSTM1 ADGRF5 H2AC11 CORO2A LRRC26 CD1D FBLN2 WDHD1
GNG7 PABPC4L CHRNA3 ART4 CSGALNACT1 H1-10 TAGLN DNAJC15 ENOX1 RASGEF1C C20orf204 CHDH CNFN IL11 N4BP2 CDC25A MAMSTR ORC6 TCIM ZGRF1 TSHZ1 MEGF6 CGB1 SPINK2 AURKB
MYLIP VIPR2 HIGD2B CABLES2 KCTD12 SRSF12 BRIP1 NPAS4 CTSV CEP135 CBFA2T3 CNN1 VWA1 CHTF18 TMEM82 C5orf46 ZNF624 PLAGL2 SIM2 CDH24 CCP110 C14orf93 SEMA5B STARD5 MDP1
CGN ARHGAP19 ZNF519 GEMIN2 DLL3 AKAP5 GASK1B FSD1 KHDC1 BTBD3 SPMIP8 IFNLR1 E2F2 ZBTB8B GINS4 RFC4 SMIM1 KNTC1 LAG3 HBG2 PSIP1 SBSPON TSPAN2 PPP1R3A JPH3
C18orf54 MPZL2 RHEBL1 MSL3B HOXA7 PLPPR3 E2F1 SUCNR1 PDE7B OR10AD1 CLCNKA ZNF695 JAG1 CDC45 MGP AJUBA POMZP3 MCM8 KPTN MLXIPL GNAI1 PGF ATAD2 CCDC3 ZNF667
TNNI3 SS18L1 H2AC7 HAPLN3 GSTM4 GPRIN1 HOXC13 H2BC21 PBX1 H1-3 POLE2 LURAP1 MMP19 H1-2 WNT2B ENHO ZMAT4 ZNF780A SYTL5 CCDC102B FUT2 RASL11A ZNF620 EPPK1 UBE2T
TMEM14A TRPC6 BAIAP3 C17orf113 FAT3 PLK4 GTPBP3 ATAD5 ALPP LIPE HOXD11 AXIN2 KLF14 VSIG2 INAVA SPACA6 SPAG4 DTL TMEM11 PIF1 WNK2 TICRR AZU1 REEP1 CARMIL3
LRRC3 PIWIL3 EXOSC9 NPTX2 LEFTY2 SLC22A17 BPIFA2 EFHD1 MSI1 OR51E1 KIF21B CPA4 ANKRD30A RAB39A CCDC106 LGALS12 RAD18 H1-4 PRPSAP2 SLCO1C1 VASH2 ACTR5 HSPA2 LZTS1 CDRT4
MYH14 MEIS1 FOXS1 HMGB2 PIK3R5 PCDH10 HNRNPH1 LRRC7 H2BC4 MCM10 RND1 DSCC1 HAUS4 SMC4 RUNX3 DNMT3B ARHGAP33 IGFBP5 TLL1 ALDH1L1 H2BC9 MYOCD NKAIN4 MB KCTD11
CABCOCO1 CA9 STOX1 RHOV PCDH7 FBXO5 H2BC18 GSTT2 C1orf198 SGPP2 OPRL1 PPP2R3C VIPR1 CCDC85A SAV1 GBX1 ITGA2B NPAS3 MROH6 MYLK3 ATP1B2 TMEM145 PPM1L RBM23 MYL7
SREBF1 IQGAP3 ARHGEF40 ZNF124 EFNB3 SULT2B1 WNT6 RPS6KL1 RTKN2 DENND11 ARHGEF39 TMPO USH1G SLC6A11 SYCP2 SLC25A35 MIS18BP1 FANCD2 SPSB4 TNFSF12-TNFSF13 RBMY1D CRISPLD2 PHYHIPL PTPRN TGIF2-RAB5IF
ACYP1 DMAC2L EXTL1 H2AC19 C20orf144 INA GPR27 PDLIM7 NATD1 CFAP77 SHF MAD2L1 CDKN2B HES4 C2CD4C ZNF362 H2AC21 TUBB8 H2BC17 OR51E2 ESCO2 DEPDC1B GABRD TEAD2 TRIM59
SVBP IGSF10 UNC5C TEDC2 MTFP1 NRTN SERPINB9 CNTFR WNT10B COL26A1 ZMYND10 GGT5 CDKN1B ADH1B CALN1 ZSCAN5B H3C13 ZFP37 ACTA2 KLC3 GGTLC2 KRT17 RPS21 CKS1B GRIK5
ADGRA2 HHEX SLC1A3 ZBTB42 BMF MEX3B TMEM26 HAUS5 PRRT4 XRCC3 FAM161A SBK1 PDE3A PEG3 GAS7 NEIL3 PKDREJ C21orf58 SGO1 GRHL1 POSTN FAM163B WNT5A PCLAF PIGL
MND1 ZNF77 RASL11B PRIM1 MNDA GSTZ1 CLUL1 PHF10 SULT4A1 RAD54L SYDE2 ITLN2 TCEA2 CCDC136 ROMO1 ST6GALNAC5 MMP23B PBX4 VASH1 CACNA2D2 H3-3B BMP1 KDM5A CBX2 MARCKS
SYT12 NETO1 EDN1 SLC6A16 LPL ST6GALNAC3 CCDC92B NOTCH3 PITX2 CCNE2 SAMD15 CPB1 NUF2 H2AC4 STRA6 TLE2 SPINK13 H2AC12 PPP3CA ELAVL2 TGIF2 H2BC14 H2BC13 H2BC5 APOC1
FLT1 PRIMA1 PCDHGA5 SLC24A3 DSN1 WNT2 DOT1L LDLRAD4 DKKL1 WDR76 SENP7 HTR6 PKMYT1 CCDC167 CD37 CRTAM CAND2 ZNF821 KCNC3 TUBB CD40 HOXC12 H3C7 UPB1 EDN3
B4GALNT3 SPTB RAD54B BMP5 CCDC8 FLT4 APCDD1 EFNA2 RIMS4 MARCOL UBE2QL1 LRRC75A RASA4 CENPV PLEKHG4B LGI3 LIN52 TROAP BHLHA15 KCNQ1 KRABD1 TEDC1 KREMEN2 FUZ ZNF488
ZNF835 H4C15 CITED4 HNMT ALX4 CPA1 SULT1E1 S1PR5 TAF4 NXPH2 ERFL PPM1N LMCD1 HMCN1 CCN2 TNFRSF13C MBLAC1 GLI3 HIPK4 UBE2C SDC2 SYPL2 CDX1 TPM1 BMP8B
NECAB3 ROPN1B PARP2 TCF15 SPEM1 H2AC14 HAND2 ALDH6A1 P2RY12 MCM7 MED14 EXO1 PPP1R14A TTI1 COL9A3 SRRM4 PNN TINCR B3GALT2 SNRPD2 SUV39H2 YPEL1 NACAD PRR29 RPUSD3
PXMP2 SMOC1 OLFML2A GPC5 CBLN1 FUT1 HHIP

Study: GSE195568
